CPC005 HT29 24H-rs 102895 hydrochloride-10.0
Homo sapiens, Enrichr library LINCS L1000 Chem Pert

Set type: genes differentially expressed after treatment with a drug or compound
Resource: https://clue.io/

Up-regulated or higher (58):
AAK1, ADH5, ANKRD12, AOX1, APEH, ASRGL1, BMP2K, BNC2, C5, CASKIN2, CASP6, CCDC144A, CD81, CDC14B, CDHR1, CDK1, CLN3, CPD, CTRB2, CYLD, CYP3A43, DNAH9, EDA, ENPP1, EP300,
ERGIC3, FDFT1, GDI2, GRID2, HLA-DRA, IDH2, IFT74, JUN, KCND3, LOC100170939, METTL4, NOC2L, NQO2, PLS1, PLXDC1, PLXNA1, PODXL, REEP4, RETREG2, RIMS2, RNPS1, RPA1, RPAP1, RREB1, SLC22A1,
SMC1A, SNCA, SSTR3, STX1A, TMED10, TMEM230, TRIM13, ZNF493

Down-regulated or lower (26):
QPCT, BECN1, APBB2, OLFML2B, CDK10, AFF1, EED, BCAR3, TM4SF1, FOXK2, CCL22, AURKA, IL16, AMIGO2, ANO10, RASA1, CEP85, HCFC1R1, PATJ, JMJD6, ARSD, TXNL4B, FOXG1, BABAM2, ALOX5,
TMEM144
